CBIO
Homo sapiens, Enrichr library Proteomics Drug Atlas 2023

Set type: proteins whose abundance changes after treatment with a compound
Resource: https://www.nature.com/articles/s41587-022-01539-0

Up-regulated or higher (147):
PIGX, RPE, PECR, BAG4, PPP1R12B, FAM234A, ZNF706, ALDH1A3, OTUB2, MT1E, EEF1A2, GINS2, ZBTB48, CCNI, SLC16A7, MLPH, TSPAN6, TRPM7, ARSB, HMGCR, SATB1, CYB5B, PEX7, GATA2, NUP62,
HM13, ZNF587B, TBC1D22B, ATP9B, VGF, ILRUN, CHD8, LMCD1, CACHD1, TPM1, MT2A, SASH1, RUSC2, WDR45, BBS1, SEMA7A, TANC2, TMEM168, AMZ2, FOSL1, GK, ALDH1A2, PRAG1, MAPK7, PREX1,
DNPEP, MAF1, MID1, DONSON, TBX3, ARHGEF3, CEP70, SLC35B1, OSBP2, GCH1, RXRB, XPO6, HAUS7, RAB5B, FBXL17, FURIN, FAM241A, NME2, ZNF76, TTN, TMEM200A, ZBTB38, TBPL2, MCM9, CAPRIN1,
GJC1, MAP3K6, DTNA, PPP1R15B, ST13, HNRNPH1, GATC, CETN1, ADGRF1, BDP1, CCDC88A, PPIP5K1, ZFP90, TFPI, ANKRD12, TMEM177, TMEM135, SGO2, GRAMD2B, ZSCAN26, EZH1, TMLHE, CBR1, ARHGEF4, EPN3,
ABHD15, CNTROB, USP45, ZNF552, ABAT, SMAD3, SDCCAG8, BLOC1S3, PARPBP, AFAP1L1, SYDE1, CENPM, IGHMBP2, SOCS6, NFYB, PET117, ENTPD5, EME1, DPF1, CEMIP, STC2, TMEM63A, D2HGDH, YIF1A, CDK6,
ZHX3, RAB38, AURKAIP1, EREG, TMCC3, INO80D, BOLA1, FAM110C, NR3C1, FAM177A1, KIFC3, FGFBP1, TIGD5, SERF2, ARHGAP39, PIH1D1, MBLAC2, CDC42EP3, CFAP58, ADCY5, GDA, CIAO3

Down-regulated or lower (144):
ANKRD40, SF3B5, PRMT8, JAG1, NEBL, P3H2, CTU1, PVR, INPP5J, PWWP2B, TLE5, BOD1, GNPTG, TMSB10, ZNF16, MOCS1, GLRX, PLEKHB1, GTF2A2, RPAIN, KLHL15, ANXA5, MCRIP1, CST3, TOMM5,
DGKD, B3GLCT, ACVR1, ZNF777, BRD10, DGCR2, RPAP2, MMADHC, MRPS18A, TRIM8, TMCO6, TTLL4, STRAP, SEC22A, ARG2, MTHFR, KCNK1, SH2B3, HBA1, RBX1, TACSTD2, PON2, TOR1AIP1, PUS10, S100A6,
CERCAM, IRF6, ZNF587, ZNF711, ZRANB3, ZNF624, METTL22, UBE2D3, HMGXB3, DKK1, NOL3, ADCY10, ERBIN, ZNF121, INO80B, CISD3, KLF3, SUMO1, RAP2B, CNNM1, ZGPAT, NEIL3, FBXL8, ARL6, RPL26,
NTAN1, AGTRAP, KPNA5, NOL12, PANK1, CD58, ARFIP1, FOXC1, RPP21, MBNL2, TSLIG3B, ADCY3, ATXN7L3, MARCKSL1, GPRC5C, CWF19L2, CELSR2, AGO1, CYBA, SRGAP3, DGKE, UQCRQ, PHLDB3, SLC9B2, GEMIN6,
DPY19L4, ZNF691, RTN2, MDM4, LYRM2, VPS37B, MAPK14, FAM120C, HLA-B, PDCD4, ZDHHC23, TAF1D, VMP1, PLK2, PLIN2, NDUFA12, SLC6A8, ADSS1, TMEM120B, ACTR1B, TARDBP, ERG28, FAAH, BRSK1, KIAA0232,
RAC2, TRIM38, TMC4, FAM162A, DHDDS, UNC5B, TAF10, HSPB1, PPL, NOP10, PFKFB1, JPT1, CRIPT, ATF3, AHR, COMMD9, GHDC, NRF1, TFDP2
